LJP006 HA1E 24H-PD-0325901-0.37
Homo sapiens, Enrichr library LINCS L1000 Chem Pert

Set type: genes differentially expressed after treatment with a drug or compound
Resource: https://clue.io/

Up-regulated or higher (61):
- ABCG2 (ATP binding cassette subfamily G member 2 (JR blood group))
- AEBP1 (AE binding protein 1)
- AMIGO2 (adhesion molecule with Ig like domain 2)
- ASS1 (argininosuccinate synthase 1)
- AUTS2 (activator of transcription and developmental regulator AUTS2)
- BAMBI (BMP and activin membrane bound inhibitor)
- BST2 (bone marrow stromal cell antigen 2)
- CADM1 (cell adhesion molecule 1)
- CCL2 (C-C motif chemokine ligand 2)
- CD38 (CD38 molecule)
- CFLAR (CASP8 and FADD like apoptosis regulator)
- CX3CL1 (C-X3-C motif chemokine ligand 1)
- EDN1 (endothelin 1)
- FGFR2 (fibroblast growth factor receptor 2)
- GATA3 (GATA binding protein 3)
- GBP1 (guanylate binding protein 1)
- GBP2 (guanylate binding protein 2)
- GPX7 (glutathione peroxidase 7)
- GREB1 (growth regulating estrogen receptor binding 1)
- HERC6 (HECT and RLD domain containing E3 ubiquitin protein ligase family member 6)
- HTATIP2 (HIV-1 Tat interactive protein 2)
- ICAM1 (intercellular adhesion molecule 1)
- IFI27 (interferon alpha inducible protein 27)
- IFI44L (interferon induced protein 44 like)
- IFITM1 (interferon induced transmembrane protein 1)
- IRF7 (interferon regulatory factor 7)
- IRF9 (interferon regulatory factor 9)
- ISG15 (ISG15 ubiquitin like modifier)
- ISG20 (interferon stimulated exonuclease gene 20)
- KRT18 (keratin 18)
- KRT19 (keratin 19)
- LAMP3 (lysosome associated membrane protein 3)
- LDLR (low density lipoprotein receptor)
- LMCD1 (LIM and cysteine rich domains 1)
- LPCAT1 (lysophosphatidylcholine acyltransferase 1)
- LPL (lipoprotein lipase)
- MAGED2 (MAGE family member D2)
- MAOA (monoamine oxidase A)
- MUC1 (mucin 1, cell surface associated)
- MX1 (MX dynamin like GTPase 1)
- MYBPC1 (myosin binding protein C1)
- NEDD9 (neural precursor cell expressed, developmentally down-regulated 9)
- OAS1 (2'-5'-oligoadenylate synthetase 1)
- OAS3 (2'-5'-oligoadenylate synthetase 3)
- PSMB9 (proteasome 20S subunit beta 9)
- SCGB1A1 (secretoglobin family 1A member 1)
- SDC1 (syndecan 1)
- SEL1L3 (SEL1L family member 3)
- SFTPA2 (surfactant protein A2)
- SFTPC (surfactant protein C)
- SLC39A8 (solute carrier family 39 member 8)
- SPON2 (spondin 2)
- STAT1 (signal transducer and activator of transcription 1)
- TACSTD2 (tumor associated calcium signal transducer 2)
- TAP1 (transporter 1, ATP binding cassette subfamily B member)
- TNFAIP3 (TNF alpha induced protein 3)
- TTC39A (tetratricopeptide repeat domain 39A)
- TXNIP (thioredoxin interacting protein)
- VAMP8 (vesicle associated membrane protein 8)
- VDAC1 (voltage dependent anion channel 1)
- VLDLR (very low density lipoprotein receptor)

Down-regulated or lower (20):
CD36 CDC45 CEACAM7 EGR1 FAM171A1 FLRT2 GLRX HOXB6 ITGA6 LEF1 MOK NRGN OAT PDGFRA PIK3R1 PROM1 SOX9 STC1 TPR VCAN
